# Squencing Il-15 Il-12 Il-18 GSE154694 1

Organism: Homo sapiens
Source: Enrichr library RNAseq Automatic GEO Signatures Human
Set type: genes differentially expressed between conditions of a GEO RNA-seq study

Up-regulated or higher (250):
ABC14-864958H18.2, ABCC4, ABCG2, AC002398.9, ADGRG1, ADGRL1, AKR1C3, ALDH1A1, AMIGO2, AMZ2P1, ANGPT1, ANK3, APOC1, ARHGAP19-SLIT1, ATP2C1, BDNF, BEX3, BIRC3, BMP2K, BMS1P13, BOLA2B, BORCS7-ASMT, BTD, BTK, C2orf68,
CA1, CA2, CAPG, CAVIN2, CCR7, CD36, CD84, CD9, CDC42EP3, CEBPG, CH17-13I23.1, CH17-5A7.1, CHST14, CIMAP2, CITED2, CLC, CLU, CMKLR1, CNRIP1, CORO1C, CPA3, CPVL, CR1L, CSF2RB, CTC-487M23.8,
CTD-2021K4.1, CTD-2545G14.7, CTNNBL1, CTTN, CX3CR1, CXorf65, CYP4F62P, CYTL1, DAB2, DCXR, DDIT3, DDX56, DEFA1, DEPDC7, DIPK1A, DMTN, EEF1A1P10, EEF1A1P5, EEF1A1P6, EEF1A1P9, EIF3CL, ELANE, EMD, EMP3, ENDOD1,
ETS2, F13A1, FCER1A, FCRL3, FLNA, GADD45A, GATA1, GATA2, GATD3, GBE1, GCSAML, GDF7, GGT2P, GLUL, GNG11, GOLGA6D, GOLGA6L6, GOLM1, GPR141, GPX1, GRPEL2, GS1-124K5.12, GTF2H2B, GUCY1B1, H2AC19,
HBA1, HBA2, HBB, HBD, HBG2, HDC, HEMGN, HLA-DRA, HLA-DRB3, HMGB1P14, HS3ST3B1, HSFY2, ICAM2, IER5, IFIT2, IGFBP7, IGLV2-14, IL1B, IL7R, IL9R, ITGA2B, ITGB3, ITPRIP, KIT, KLF12,
KLF9, L3MBTL3, LIPA, LSS, LTBP1, LY6G6F, LYAR, LYZ, MAGED2, MAGEF1, MED12L, MEF2C, MEIS1, MEST, MKKS, MMRN1, MPIG6B, MPP1, MRPL53P1, MSTO2P, MTND4P12, MYCT1, NBPF25P, NEK6, NET1,
NFE2, NFKBIA, NME4, NME8, NMNAT3, OGFR, OLFM3, OR7E18P, P2RY1, PCID2, PDLIM1, PDZD4, PF4, PLEKHA8, PLS1, PLXDC2, PMAIP1, PRICKLE1, PRKAR2B, PRTFDC1, PSTPIP2, PTCH1, PTGS1, PYCR1, RAB27B,
RAP2B, RGS18, RGS2, RHAG, RIOX2, RMND5A, RNF126, RNF24, RP11-1035H13.3, RP11-140L24.4, RP11-146B14.1, RP11-259P15.3, RP11-345K20.2, RP11-347C12.1, RP11-572P18.1, RP11-611O2.3, RP11-641D5.1, RP11-75L1.2, RP11-807C20.2, RPL13AP7, RPL18AP3, RPL21P75, RPL23AP7, RUFY1, S100A4,
S100A6, SELP, SEMA3C, SIGLEC17P, SIGLEC7, SLC18A2, SLC25A24P1, SLC40A1, SNCA, SNX3, SORBS3, SOX4, SPARC, SPINK2, SPON2, SPTSSB, SSBP3, ST20-MTHFS, ST7, STING1, TBCCD1, TCEAL9, TENT5A, TFRC, THAP9,
THBS1, TIGD7, TIMP1, TIMP3, TMBIM1, TMEM255A, TMEM273, TOB1, TOPORS, TRGV7, TRMT112, TRO, TSC22D1, TTC27, TUBA1A, TUBB1, USP11, VCL, VIT, VPS51, XIRP2, ZBED3, ZEB2, ZNF683, ZNF733P

Down-regulated or lower (250):
AC004381.8, AC009950.1, AC016739.2, AC105342.1, AC109344.1, AC138517.6, ACBD4, ACCSL, ACE2, ADGRG3, AF011889.5, AGAP12P, AK6P1, AKR1E2, AL022067.1, ANAPC10P1, ANKRD20A10P, ANKRD34C, ANO9, ANTXR2, AP000563.2, APOBEC3H, ARHGAP42P4, ARX, ASAH2B,
ATP5MFP6, ATP6V1B1, ATP8B4, AXIN2, BFSP2, BMAL2, BMS1P15, BSN, C19orf38, C1QTNF1, C5AR1, C6orf52, CAPN11, CCR1, CCR12P, CCR3, CCR5, CD200R1, CD300LB, CFAP52, CHRNA9, CIBAR1P2, CISD1P1, CLDND1, CLIC4P2,
CNN2, COL6A3, COLEC10, COTL1, CRYBA4, CTB-159G17.3, CTD-3138B18.4, CUX2, CX3CL1, CXCR6, CYP21A1P, DGKA, DOCK8-AS1, DPP4, DUSP5, EFNB3, EGLN3P1, EIF3EP2, EIF4A1P1, ELOVL4, ENTPD1, EPHA2, EPS8L2, FABP3, FAM184A,
FAM241B, FAM90A28P, FAS, FES, FGL1, FHDC1, FLG2, FRMD5, FSTL3, FTCD, FTCDNL1, GGT3P, GHRHR, GIMAP5, GOLGA6L17P, GOLGA6L3P, GPC4, GRIK4, GYG1, GZMA, GZMK, HIC1, HMGB3P17, HMGN1P14, HSPD1P6,
ICAM1, IFNA13, IFNG, IGSF9, IL12RB2, IL18R1, IL2RA, IL33R, IL36R, IVL, JCAD, KCNC1, KCNK1, KDELR3, KLHL34, KLRA1P, KLRC1, KRT18P23, KRT18P34, KRT18P39, KRT223P, KRT31, KRTAP1-5, LINC03124, LINGO1,
LRRTM1, LYPD6B, LYPD8, MEIOB, MFHAS1, MRPL2P1, MRPL40P1, MT1F, MYO7A, MYRIP, NCAM1, NDFIP2, NEUROD2, NF1P1, NLRP9P1, NOD2, NOS2P3, NOXRED1, NPHS1, NPM1P52, NPY1R, NRBP2, ODAD4, OFD1P2Y, OR4F13P,
OR8B5P, ORMDL3, OSCAR, OTOA, P2RX5, PAX8, PDE4B, PIK3AP1, PIP5K1C, PLIN2, POF1B, POLRMTP1, POSTN, PPFIA3, PPIHP1, PRR5-ARHGAP8, PSG7, PTCHD1, PTGFRN, PTN, RAB3D, RAET1E, RARRES2P11, RGS8, RNF157,
RP11-101E19.8, RP11-1365D11.1, RP11-16F15.2, RP11-197P3.1, RP11-211A18.1, RP11-231P20.6, RP11-287D1.3, RP11-305M3.2, RP11-386M24.1, RP11-38O23.4, RP11-529A4.4, RP11-572P18.2, RP11-574E24.3, RP11-574K11.31, RP11-606M12.1, RP11-697E2.9, RP11-744K17.8, RP3-419C19.3, RP5-827C21.1, RP5-828K20.1, RPL10P14, RPL21P119, RPL29P2, RPL34P29, RPS7P2,
RUBCNL, SAMSN1, SF3A3P2, SH2D1A, SIAH3, SLC34A2, SLC4A10, SLC6A4, SMIM5, SNAP25, SPATA33, SPRY3, ST6GALNAC2, STIMATE-MUSTN1, STK16, STYK1, SULF2, SUMO2P17, SUSD4, SYNPO2L, SYNPR, SYT2, TARM1, TBX4, TCP10L2,
TENT5C, TERF1P2, TFF1, THEMIS, TIGD5, TMEM100, TPO, TRDJ3, TRIM60P18, TRIM64DP, TRPC1, TTLL6, TULP2, UQCRC2P1, USP41P, VSTM1, WNK2, WT1, XXBAC-BPGBPG24O18.1, YWHAQP5, ZNF469, ZNF541, ZNF707, ZNF750, ZRSR2P1

Study: GSE154694
